Organism: Homo sapiens
Source: Enrichr library Sciplex Drug Perturbation Signatures 2025
Set type: genes differentially expressed after treatment with a drug or compound
Resource: https://jaspar.elixir.no/

Up-regulated or higher (498):
IRS1, SECISBP2, UBL4A, SPAG9, VGLL4, ACTR2, SIK3, SAMD1, ZNHIT1, KAT6B, MRPS25, CLDN3, SH3GLB2, RPS2, RPS8, ITGA2, GSE1, ABCA2, MLPH, PRR11, TLK2, ITPR2, SLC16A7, PRDM2, WWC1,
RPL4, GRID1, CLSTN2, TBX2, MACROH2A1, ANXA2, RAB11FIP1, ZNF91, HDGF, TXNIP, MYO1E, BCL2L1, STXBP5, C1QTNF6, CHCHD3, RNPS1, SREBF1, MYL12B, DHX29, SYTL2, WWP1, KIF14, SHISA9, ARF6, ROCK1,
FAM174B, EVL, ACTN4, CMYA5, ZKSCAN1, RAB31, SLC25A24, UTP4, SRRM2, YWHAB, CYRIB, SMC3, VPS13A, TOGARAM1, OAZ1, SEMA3B, UGCG, SASH1, ECE1, RGS6, SMAD5, ST8SIA6, OPHN1, CUEDC1, ERMP1,
SREK1, SH3BP5, AREG, NT5C2, RBFOX2, TBC1D15, ABHD2, COL4A5, ERRFI1, UQCRC2, STX8, TMEM245, PRR15L, EMP2, RBM3, MLLT10, SLCO3A1, NBEA, ARSD, EEF2, PYGB, NRCAM, TTC3, ABL2, BRD9,
ARID2, PHACTR2, HNRNPA1, TMPO, SHANK2, ATXN1, CSNK1E, MIMS2, TXNRD1, PSMD14, SLC6A14, SETD2, CHD6, RSL24D1, YME1L1, SFPQ, SUMO2, BMP7, TBC1D22A, PREX1, DDX46, WWC3, FOXO3, SNX29, CDC42,
KHDRBS1, UBE2H, DSPP, BUB3, S100A14, INTS2, RPL19, ARID5B, FTH1, NXNL2, EPS15, POTEF, TBC1D16, PTPRA, CELSR2, MUC5B, VPS41, CASK, GSN, PDE8A, ABCC3, PTPRK, LURAP1L, SETD3, MRPL9,
SYNE2, KPNA1, PPP1R12A, JAK1, PTMA, SHB, CCND1, EPB41L1, S100A6, BPTF, SLC38A2, RPS6, BRWD1, TMEM164, DDX5, PPP1R15B, PBX1, GNA12, STARD10, THRAP3, CABLES1, CRK, RUNX1, MAML3, SYT1,
CSTF1, CCDC186, SYT10, COXFA4, MAP7, ANKRD27, MARVELD2, H2AJ, TIAM1, S100A10, MDM2, SERF2, TOP2B, CHURC1, CSDE1, PIP4K2A, CPSF7, CLTB, MYO1B, DOP1B, ANAPC11, TOB1, PTBP3, NUSAP1, PRAG1,
GLCCI1, VPS13B, NDUFS1, FBXL17, ST3GAL1, MUSK, SMAD2, ELAPOR1, ATP6V1G1, BAZ1B, PXDN, LITAF, SCFD1, DBI, FARP1, MACC1, SMIM14, COG7, HNRNPR, AMFR, CAND1, ERC2, MARK2, SMIM44, IFT122,
TET3, EIF3A, GNA14, PKN2, MFHAS1, KAZN, KIF11, IDI1, CDK12, MECOM, SCARB2, PELP1, EEA1, LCOR, PCBD2, PTPN11, HSP90AB1, RALGPS2, PTK2, CPSF6, BICDL1, ATXN7L3B, GATA3, RPL7A, CDPF1,
CTNNA3, OSBPL9, ZMYND8, PPP2R1A, H3-3B, TFF1, SLC38A1, CALM2, SPTBN1, EMCN, EIF4A1, ARB2A, TRRAP, RPL3, SDK1, DOCK1, PABPC1, QSER1, XBP1, YBX3, KIF2C, CHCHD2, BAZ2B, VEZF1, MEIS1,
KCNK6, SULF1, NEDD9, H1-10, ABHD17B, TANK, PRRC2C, AHDC1, RPL18, ENSA, CWC27, DNAJC22, JUP, STAU2, ABLIM1, BCAS3, LGALS12, PFDN4, ANKRD28, SCUBE2, TBC1D8, TRPS1, ASTN2, KPNA2, SMNDC1,
PDZD8, ARPC5, ZHX2, SNAPC5, LRRFIP1, SPIRE1, THSD4, FOXA1, MYADM, MELK, BCAT2, NQO1, MAPKAP1, KMT2C, H4C3, CAPN8, G3BP2, LGALS3, CTBP2, SF3B1, ILRUN, SCAND1, PARD6B, DSTN, SF1,
MIS18BP1, CYB5R3, SENP5, ACBD6, PSMA7, TANC2, NAV2, NR2F2, UBN1, INSR, DSCAM, NOS1AP, ST8SIA4, CLEC16A, SYNGAP1, MAZ, GNPNAT1, MLEC, HS3ST3A1, UTRN, ILF3, LRRC75A, TUBA1B, FANCL, DDX18,
FGF13, NALF1, NIN, APOLD1, ZNF83, ACTG1, TMSB4X, KYNU, S100A11, NEBL, MYO9A, HSP90AA1, ZBTB7A, RABGAP1L, MTSS1, MALRD1, EIF3I, FOXO1, KIAA1217, SSH1, YY1, TENT4A, CHORDC1, SET, EPHA6,
CDC25C, FMN1, GID8, MMADHC, GDF15, PGCKA1, NEDD4L, RPS13, TNRC6A, ARFGEF3, FBXO11, MYOF, SLC44A1, MUC1, CLIP1, MGME1, REXO4, LTN1, NCOA2, XPNPEP3, CENPE, INPP4B, IFT43, MACROD2, NUCKS1,
PFDN5, ZFP36L2, USP9X, METTL25, ECT2, PCBP1, IRF2BPL, FOSL2, HSPB1, USP48, ZMIZ1, EIF5, KIDINS220, MREG, LARGE1, SMARCD2, DAND5, SLC7A2, TAF7, DENND4A, UBR4, NR2C1, ERGIC1, CALM1, CBFA2T2,
NAV1, TECPR1, AAGAB, RNF103-CHMP3, CEP290, SMAD3, USP11, MAP3K1, SRP14, PI4KA, NMD3, VAV2, ABCA12, SPECC1, EGR1, SMG1, KLHL36, BRF1, NT5DC3, PPP4C, PRDX1, RANBP17, RRBP1, PLK2, SMG6,
PDE4D, MRPL30, CCDC170, GOLGB1, TOP2A, ZNF217, ARFGAP1, CELF1, SLX4IP, MYO10, MYDGF, CENPF, UNKL, UBXN4, REEP5, COA1, TRIQK, SLC1A5, PLCB1, AK3, SEPTIN9, LDHA, SULF2, HUWE1, RMND5B,
ZNF710, CENPB, MCF2L, MKI67, FBXW11, NHP2, NIFK, SEC16A, KRT18, RSRC1, OPA3, PRMT5, SPTSSB, MLXIP, UBE3B, COBLL1, ACER2, CLU, IGFBP5, HNRNPL, HNRNPU, RPSA, KTN1

Down-regulated or lower (500):
ARID1B, GPBP1, RPS27A, KDM2A, LAPTM4B, AKAP13, ABCC1, SNX3, OSBPL10, DPM1, CSNK2A2, RPS29, EPHB4, PTTG1IP, PIEZO1, CALU, TRERF1, BTBD9, IGF1R, MMS19, EFL1, RPL30, MAPK1, NEDD4, LTBP1,
LRBA, PCDH7, GTF2IRD1, SUGP2, SFTPA2, ETFA, SLC25A1, CUX1, SYAP1, MRPL13, MRTFB, ZNF609, PARP14, EPS15L1, PAFAH1B1, UBE2E2, RPLP2, CLTC, ARL8B, GREB1, ADAR, SLC24A3, TGFB1, STK24, NCKAP1,
IMMP2L, DIP2A, SOX13, FUT8, ACLY, EIF4G3, HCFC1, RPS19, SLC6A4, MAP4K5, TSC22D1, TUFM, HIPK2, ARIH1, PPP6R2, TM2D1, CLCN3, VCL, FLYWCH1, UBE2D3, ATP1B3, RPL31, FANCI, EIF4G1, PSMD1,
ST14, TENT2, DAG1, STX6, CBR4, IBTK, ADIPOR2, EIF3H, AUTS2, GSK3B, HECTD1, GPATCH2, CLPX, AARS1, AP1G1, P3H4, RPL39, R3HDM1, TOM1L1, ELOVL6, TET2, NFX1, RPS11, RPL10A, VTI1A,
ZXDC, GTF2I, PRRC2A, CA4, SMURF2, PBX3, OS9, MPG, CFAP44, SAE1, VIRMA, RNF149, PPP1R21, PIGM, HOMER2, APOD, RPL23, HSDL2, MAP3K13, FZD6, PSME1, PGP, LLGL2, PPM1D, RPS21,
RPRD2, FAM234A, ESR1, RPS3, SKIL, CYBA, BMPR2, BRIP1, DNAJC9, SSR4, GTF3C1, SSBP2, CLASP1, PHF14, MDN1, ZC3HAV1, COPS3, PSMA5, NUP58, ANKS1A, PAIP2, LARP1, PATJ, ZFR, NR6A1,
COX8A, RFWD3, CHRNA5, HM13, UBE2L3, BLTP1, CLIC4, OAS3, RCOR1, ABL1, RPS14, PCCA, ATAD2, UBAC2, PITPNB, YAP1, AMBRA1, ARHGEF28, RBBP5, AGO2, ADCY9, LMAN2, SEPTIN6, SKA2, YWHAQ,
PICALM, DNAJC1, TEX14, NBEAL1, SMYD2, NPNT, XPO4, SCD, TNPO1, ZSWIM6, WDR26, AFAP1, ACAP2, CENPP, INTS6, SACK1B, AGR2, KARS1, JMJD1C, PUS7, HELZ2, THRB, FAU, FRAS1, SLC19A1,
TATDN1, GNGT1, ARID4A, MARCHF6, PRKCI, FAM177A1, CXXC5, WDR45, MCU, DLG1, ARL15, GAPVD1, ACACA, VKORC1L1, SMYD3, PKIB, ADNP, UBA52, PDSS2, FAM193B, HMGCR, RASSF8, APPBP2, WWOX, TCF7L2,
GRHL2, AKT1, RMND1, DNAJB6, LRP1B, MCM4, PLXNA4, MAP4K4, PPP2R3C, TSEN2, CD151, VAC14, FBXO42, PCLAF, TRIM33, COL5A1, TTLL10, XPO1, PPDPF, RPL21, FREM2, EHBP1, TRPM7, PRRC2B, PITPNC1,
NUP210, COPE, CERS6, TMEM120B, ZNF718, DDX56, RAP1B, RALGAPA1, PCSK6, APBB2, STOX2, SRMS, DNM2, PRKCSH, FGGY, GPATCH8, TMEM260, ZFC3H1, KIF5B, ABCC5, ELOF1, SORT1, FDPS, PIP5K1A, CNNM2,
BRAF, SRP54, CAMSAP2, EPCAM, ATRAID, AP3B1, POLR2A, TAX1BP1, PTGES3, TOP6BL, GRB2, SNX14, HERC2, E2F3, ZDHHC7, SLC39A6, ACIN1, PPP1R8, TYK2, CTNND2, STAT1, SPINT1, TEX2, CALR, YWHAZ,
ERBIN, MKLN1, SEC24A, FBXW7, SND1, SLC25A29, KDM5B, PPP6R3, GFRA1, PPP2R5E, UGGT1, AOPEP, BSG, PFKP, LGALS3BP, RNF168, RAD51C, BST2, SERP1, DDX6, ASH1L, SNX1, GAN, FRMD3, EPB41L5,
RPS17, CLPTM1, PRKDC, ANK3, ROCK2, ERC1, FRYL, ENOSF1, BCL2, SLC6A6, UBR2, MAP3K5, ZNF652, NUMB, PAWR, RNF34, RAB1A, RPLP1, SEC31A, SUPT16H, DYNC1H1, TMEM150C, ENO1, NCOA3, RNF213,
HARS1, TTL, RPL37A, RERE, MACF1, RREB1, ITPRID2, CLINT1, POLA2, REV3L, UQCRQ, GPC6, ACTR10, CDK19, ZHX3, TRIR, LDLR, CDC27, AHCYL2, DMXL2, XPO5, VPS53, DTNA, P4HB, RNF24,
PARK7, ADAMTS19, RHOBTB3, USP32, CADM1, CTSD, EIF2AK2, DENND1A, DSG2, LAPTM4A, RNF115, AQR, SLTM, FANCA, NLK, CAMK2G, ERBB4, MAP3K14, MCCC2, PPP2R5A, SUCLG2, ARHGAP17, RPS5, DNMBP, GNPDA1,
TTBK2, DLC1, ESYT1, RTN3, DIS3L, ATP6AP1, IDH2, FGF12, TACC1, BRCA1, ZDHHC12, MBOAT1, XPR1, HECTD4, SRPK2, ZFP64, TOM1L2, LGR4, SPTLC2, SFXN1, LRIF1, PPM1G, ATP11B, CDK13, SETD7,
UBTD2, RPL27A, TMTC2, SS18L1, AGFG1, FHIP1A, TRAPPC9, PPIB, CANX, RAD18, EP300, GOLPH3, ATP8A2, NPEPPS, PRICKLE2, AGO3, GLYR1, TUBB, CDC42SE2, HOOK2, MICU2, KCMF1, ATXN7L1, SLC35E3, RPS6KB1,
FUCA2, NAP1L4, EXOC6B, INVS, APP, ZFAND3, TRIM37, SNRPA1, GPRC5A, CMC2, NT5C3A, AFF1, MED13L, APLP2, UBE2O, SLC3A2, PI4KB, CDKAL1, NPLOC4, SCAMP3, ZNF638, CCDC171, PMEPA1, COX6C, PHF21A,
MYO9B, YLPM1, TMED3, RPLP0, SEMA3C, ZDHHC20, PCYOX1, COX4I1, ASAP1, RPL29, FAM168A, LPCAT1, POLDIP2, LMBR1, PTRH2, RNF13, SOS1, MARCHF7, PALS1, MARK3, FOXK2, SLC39A10, FCHSD2, TMCC1, ARFGEF1

Set: MCF7 CRIZOTINIB 1ΜM 24H
